Organism: Homo sapiens
Source: Enrichr library LINCS L1000 Chem Pert
Set type: genes differentially expressed after treatment with a drug or compound
Resource: https://clue.io/

Up-regulated or higher (106):
AAK1, AASS, ABCA4, ACTL7A, ACVR1, ADH1B, ADH5, AKT1, AP3D1, APC, APC2, ARHGEF3, ASPH, ASS1, ATXN10, BDH2, BIRC2, BMAL1, BRAP, C11orf71, C19orf53, CAPRIN1, CCDC144A, CCKBR, CD300A,
CD3E, CD44, CD53, CDKN2D, CEP76, CETN1, CFAP68, CHMP3, CHRNG, CNPPD1, COLGALT2, COPZ2, CPD, CRYGA, CUL4B, CYP4A11, DBP, DBR1, DCAF11, DHRS7, DNTTIP2, DYNLT1, ECHDC2, EIF3M, EIF4B,
EPS8L1, EPS8L2, ERAL1, EZH2, FAIM, FAM120A, FBXL12, FLJ42627, FOXG1, GADD45B, GHR, GPATCH1, GPC1, GRN, GTF2H3, HLA-DRA, HLF, HOMER2, HUNK, HUS1, ICA1, IFT122, ITGA2B, ITGA4, ITGB3BP,
JMJD7, KATNA1, KIR2DS5, KLHL21, NKAPD1, NOSIP, NPHP4, NRXN2, PAGR1, PAX4, PDGFRA, PKP3, PLCE1, PLS1, PLXNA1, PRCP, PSMB8, PTN, PWP1, RFX5, RHOV, SEC63, STIMATE, STUM, STX1A,
TANK, TCP11L1, TLCD3A, TRIM13, UGT8, ZNF148

Down-regulated or lower (24):
- ALDH3A1 (aldehyde dehydrogenase 3 family member A1)
- ARHGAP33 (Rho GTPase activating protein 33)
- ATP5MJ (ATP synthase membrane subunit j)
- BAD (BCL2 associated agonist of cell death)
- BMP3 (bone morphogenetic protein 3)
- CAPZA2 (capping actin protein of muscle Z-line subunit alpha 2)
- CDHR1 (cadherin related family member 1)
- CDK5RAP3 (CDK5 regulatory subunit associated protein 3)
- CFTR (CF transmembrane conductance regulator)
- CHIC2 (cysteine rich hydrophobic domain 2)
- COX7A2 (cytochrome c oxidase subunit 7A2)
- EID1 (EP300 interacting inhibitor of differentiation 1)
- HLA-DOA (major histocompatibility complex, class II, DO alpha)
- KCNK5 (potassium two pore domain channel subfamily K member 5)
- MAN2B1 (mannosidase alpha class 2B member 1)
- MELK (maternal embryonic leucine zipper kinase)
- PHC1 (polyhomeotic homolog 1)
- PMS2P5 (PMS1 homolog 2, mismatch repair system component pseudogene 5)
- QPCT (glutaminyl-peptide cyclotransferase)
- SMC4 (structural maintenance of chromosomes 4)
- TAOK2 (TAO kinase 2)
- VAT1 (vesicle amine transport 1)
- ZNF821 (zinc finger protein 821)
- ZNF862 (zinc finger protein 862)

Gene set: CPC012 HCC515 6H-BRD-K61717269-10.0
